Organism: Homo sapiens
Source: Enrichr library L1000 Kinase and GPCR Perturbations
Set type: genes differentially expressed after knockdown, knockout, mutation or overexpression of the named gene
Resource: https://clue.io/

Up-regulated or higher (300):
ADGB, PNLIPRP1, QTRT1, SPICE1, TTK, ZNF783, ARHGAP28, IFNA16, NPHP1, RPL21, PHLPP2, GLRX, HOXA5, TGFB2, VPS26A, SNX7, ZNF674, CA14, HERC4, RALGDS, PSG11, SLC11A1, NPAP1, PPP4R2, PCBD1,
DMC1, RP2, NACA, WNT2B, PPY2P, KLHL1, NUP50, ESM1, PTPRJ, FAM20B, NAG18, CFAP74, IMPG1, TMA7, TNK1, RASGRP2, OR12D2, GPR52, ZSCAN26, NVL, PSTPIP2, CZIB, ZNF343, SKAP1, RPS3A,
TRIB3, CWF19L1, SELENOP, FUT2, TPT1, ARHGEF15, MLNR, ERCC4, SUCLG1, CNR2, SLC6A5, RPL5, DOP1A, ATP1B4, ATG12, LOC729799, GLRA1, NEIL1, HHIPL2, MYH6, GUCY2D, RPS14P3, PTGDR, SYCE1L, NDUFA8,
FCGR1A, ARSF, VENTX, ASIP, OR2F2, CD28, RPL9, STXBP3, SKI, TBX5, FAM13C, LILRP2, UBE2I, KHDC4, TAS2R8, PCNA, LINC00588, MAGEB4, LDHAL6B, METTL13, BBS7, SYT12, MUM1, WNT1, PPP1R17,
RPL6, TCAF1, IRGC, ZCWPW1, CCT8L2, TEX15, OR7E156P, GPR31, TUBA3D, ATG10, RPL22, IFNA17, NIT1, SMAD5-AS1, IKZF1, EDDM3A, MYT1, AZI2, RFX3, MEPCE, GJA9, UTRN, GPR21, RPS17, ZNF81,
TAGLN2, OR12D3, MUC3A, DELE1, KLRF1, NACA2, NPY2R, INPP5E, RRP12, RPL7, EIF3M, HFE, TJP3, TRIM10, LINC00837, DNAH2, FAM224A, RBMXL2, GLP1R, NANS, ZC3H7B, HOXA2, TIMM17A, MCTS1, NME6,
ID2B, ZFYVE16, THAP9, ANKRD36BP2, PAX1, BTN2A3P, NOS1, RAVER2, TSPAN32, SCAI, ADAM23, YWHAZ, RPS14, LOC81691, HCRTR1, SLC4A5, TUB, MEST, FAM149B1, TXNRD1, NRG2, SLC7A4, TSPAN2, MGC4859, TMEM254,
EPB42, FOXD3, RPL17, BMX, SPACA1, IQCH, FAM135A, IL9R, EDA, HEXA-AS1, PPARGC1A, PDE4C, ACSL6, RAD51, ADAMTS8, TPI1, G3BP1, MYO7B, CHRNB3, MASP2, GPALPP1, NHEJ1, LPL, CLCA3P, RARS1,
PCDH11X, FPR3, GDPD2, OR10C1, AFAP1, FAM120C, TAF1, SLC4A10, TRIM27, AVPR1B, MPL, TNFRSF1A, EDN2, KCNV2, CLDN11, TRIO, RNF17, PANK3, AAMDC, SMC2, NMBR, ZC3H3, CFHR2, RBMY2FP, GNAT2,
PKD2, BCAN, TNFRSF4, PODNL1, SCN7A, KIF3A, SEC24D, RPS7, COX7C, AKIRIN2-AS1, PRPH2, MED31, C8orf44, ANAPC13, NOTCH3, ZNF507, IL2RA, MOGAT2, PIGV, MTMR8, MEP1B, SLC35A5, ST8SIA2, CCZ1, UBE2D1,
ZNF471, N4BP2L2-IT2, NPIPA1, ZNF839, MGC13053, RMI1, ZNF816, KLHDC2, OR6A2, LOC100131510, TAF11, ADAMTS12, PUF60, CGA, LTF, SPTLC3, RPL13, TRADD, STEAP4, QTMAN, MT2A, ERH, OR2J2, SLC25A17, CFAP68,
MTNR1A, PHKA2, CTAGE9, TEX13B, CMKLR2, ZNF780B, GON4L, RAB9BP1, SERPINB7, PFKFB2, WIF1, RPAP2, RIT2, HECW1, CHRNB4, COXFA4L2, ZFX, KLF12, EID1, FSHR, PSMA5, DNAJC28, GABRA6, UCP1, DRICH1

Down-regulated or lower (300):
STK11 IVD KRT76 FOXJ1 PROC F2RL2 PIK3CB GGCX HDGF POLR2E GPN2 FBXO21 MAMLD1 LMO1 SCN4A ALK PCNX2 FAM169A HMOX2 BIK CARD10 KRT35 HTR7P1 PXDN RCE1
UMOD SNX16 ABHD8 C14orf93 KRT38 HSPBP1 FAABTP SERPINB3 UCP2 SCN1B MARCO PHTF1 PRSS22 CUX1 HOXC4 ATG4B ADNP2 COPS8 MADD DDX41 MYO7A ACBD4 ZFYVE21 HNRNPA3P1 RREB1
H3C1 FAM193B SLC25A12 AGRN PHKA1 CLCN4 SFTPB SPEF1 APH1A MAP1LC3C CYP4F12 MVP GNAI1 MAB21L2 AKR1C3 CDS1 MYH1 NECTIN2 ABCB7 DOP1B SP140L NUP160 DCT IRAK1 TP53I3
GJB3 DOCK1 CYP20A1 MYH14 ATP5F1D ENOSF1 PTPRG OR1A1 EIF3K MARCHF7 BLVRA CDC40 TRIM36 DCAF11 FOXM1 GFRA3 TACC1 CPQ TDRD3 PHOX2B RANBP2 B3GNT4 TUBG1 LRP1 NIPBL
ATP8A2 ZBTB14 NCOR2 ZBED5 INO80B CDR2L CAVIN1 ARRB1 KIF5C MOSPD3 CD44 WNT10B KDM4B CADM4 CRYGC EFNA5 SIPA1L3 SLC12A9 OR51E2 CSRP3 AMIGO2 TYMS MECR GSC2 GIT2
OTUD7B RXYLT1 TMCO1 PTBP3 BORCS8 FGF18 H2AC6 EPHA1 CLTB H4C6 KAT8 SPTBN2 GDF15 POU3F2 ZNF16 USP11 BCAP29 SEC61A2 ORMDL2 KCNK10 KRI1 MICAL1 FBXO42 GOT2 DHX32
PTDSS2 GLB1L MTRR ITGA10 IL24 VPS8 PCNP SH3GL1 KIAA0040 KLHDC10 ABCA7 FURIN SDK2 SRC TTC23 TENT4A LOC254896 TACC2 HABP4 IGFALS NFATC1 SYNGR2 PSMC3 GPX1 PEX5
UBA7 HOXB3 CRYGB FAM110D KIDINS220 CACFD1 PRO2012 BMAL2 H2BC10 REM1 CSRP1 MRM2 NNT PARPBP PLIN2 CARS2 COL18A1 NPHS1 MLL4 DIS3 PTH1R POLR2L MRC2 LIN7B GREB1L
SH3YL1 TMEM80 SLC22A2 SCAPER CNGB3 VWA7 GPAA1 CYP2B6 NABP2 SESN1 STAMBPL1 MRPS18C BARX2 SYNJ2 SLC2A2 ATAD3A FAM168A PLXNA3 SSTR1 ZNF536 ADAM20 MAPK11 PCSK2 EPHX3 MC5R
ZMIZ2 MUC8 TAFAZZIN PRR14 CACNG5 FUT5 MAF CRY2 MKLN1 PHF7 SPSB3 ZNF444 AGPS HMGN5 FZR1 IGHD RFX7 RNF8 ERBB3 SH3TC2 SNAP23 NIN LGALS4 GEM C3orf52
EVX1 LILRA2 MAP4K2 GOLGA2P5 BCL2L10 CDK5R1 LPCAT4 KLF8 RPS24 ASAP3 MAPK13 MAGEH1 CRYBB2P1 IRF7 SLC22A6 GTF3C3 SMARCC2 TNFAIP1 SLC6A13 FUT7 NFYA MGAT1 TRAM2 LOC100507284 MYCN
PAK1 ZMYM5 SLC25A40 MAPKAP1 TMEM131L CAND2 ANP32A MYH15 ADCY1 CCK DPEP3 IHH ZNF227 KIF1C RPS28 PPP2R2D PRKCA SPINK1 CDK5R2 MAP6D1 ELAPOR1 SNRNP35 ARMC6 CDK2AP1 MYOZ2

Gene set: NPFFR2 knockdown 96h A549
